CPC006 H1299 6H-dorsomorphin dihydrochloride-10.0
Homo sapiens, Enrichr library LINCS L1000 Chem Pert

Set type: genes differentially expressed after treatment with a drug or compound
Resource: https://clue.io/

Up-regulated or higher (89):
DYNC1LI2, INF2, AKR1A1, ITCH, ADH5, ERG, OGT, PROM1, GCLC, NR0B1, ATP2B1, CMAS, PGRMC1, TLL2, KATNA1, ITGA10, IL22RA1, NR3C1, BBX, NPTN, ZNHIT6, HNF4A, TM4SF1, DTNB, HAVCR1,
ZNF79, C11orf71, LOC100287387, DTNA, FLJ42627, CTSZ, FBXO21, HUNK, APOOL, ZNHIT2, MARS1, OSM, ARID1A, ENPP1, CLCNKB, OAZ3, ZNF148, NOTCH1, NUDT7, MIS18A, EPS15, HUS1, FRZB, IFI44L, HACL2,
ADAMTS8, CDC14B, PTMA, PUF60, MAP2K7, RASA1, TGFB2, CARMIL1, ULK2, KAT8, HDGFL3, EI24, ING1, IGHM, TBXA2R, LCN2, IFNA2, TMEM132A, KIAA0894, NPR2, TMPRSS3, KCND3, SYNRG, GNG5, PRUNE1,
BATF, PGGT1B, AGER, NALF2, MAP3K3, AKIRIN2-AS1, ADCY2, ZNF783, EIF3M, NR0B2, TBC1D1, CTRB2, BAHCC1, CDH3

Down-regulated or lower (57):
- ABCG1 (ATP binding cassette subfamily G member 1)
- AMBN (ameloblastin)
- ANO2 (anoctamin 2)
- ARF1 (ARF GTPase 1)
- ATP5MG (ATP synthase membrane subunit g)
- ATP6V1D (ATPase H+ transporting V1 subunit D)
- BLMH (bleomycin hydrolase)
- CCR9 (C-C motif chemokine receptor 9)
- CDH10 (cadherin 10)
- CDK6 (cyclin dependent kinase 6)
- CFAP68 (cilia and flagella associated protein 68)
- CLEC7A (C-type lectin domain containing 7A)
- COASY (Coenzyme A synthase)
- COPZ2 (coat protein complex I subunit zeta 2)
- CSNK1G2 (casein kinase 1 gamma 2)
- CUL4B (cullin 4B)
- DDX19A (DEAD-box helicase 19A)
- DSCR4 (Down syndrome critical region 4)
- DUSP1 (dual specificity phosphatase 1)
- EGFR (epidermal growth factor receptor)
- EGR1 (early growth response 1)
- ELF5 (E74 like ETS transcription factor 5)
- FAM149B1 (family with sequence similarity 149 member B1)
- FH (fumarate hydratase)
- GAL (galanin and GMAP prepropeptide)
- GAR1 (GAR1 ribonucleoprotein)
- GATA3 (GATA binding protein 3)
- GDI2 (GDP dissociation inhibitor 2)
- GNAI2 (G protein subunit alpha i2)
- GNPDA1 (glucosamine-6-phosphate deaminase 1)
- GOLGA7 (golgin A7)
- HDAC6 (histone deacetylase 6)
- HS3ST1 (heparan sulfate-glucosamine 3-sulfotransferase 1)
- HTR3A (5-hydroxytryptamine receptor 3A)
- IGFBP1 (insulin like growth factor binding protein 1)
- IPO13 (importin 13)
- ITIH4 (inter-alpha-trypsin inhibitor heavy chain 4)
- JPT2 (Jupiter microtubule associated homolog 2)
- LYRM1 (LYR motif containing 1)
- MSH6 (mutS homolog 6)
- NPEPL1 (aminopeptidase like 1)
- PCM1 (pericentriolar material 1)
- PHGDH (phosphoglycerate dehydrogenase)
- PKLR (pyruvate kinase L/R)
- PLA2G15 (phospholipase A2 group XV)
- PLXNA1 (plexin A1)
- PPIG (peptidylprolyl isomerase G)
- PWP1 (PWP1 homolog, endonuclein)
- REEP4 (receptor accessory protein 4)
- RNPS1 (RNA binding protein with serine rich domain 1)
- RPA1 (replication protein A1)
- RREB1 (ras responsive element binding protein 1)
- SESN1 (sestrin 1)
- SIKE1 (suppressor of IKBKE 1)
- SOX11 (SRY-box transcription factor 11)
- VAPB (VAMP associated protein B and C)
- ZNF586 (zinc finger protein 586)
